SIRT5
Homo sapiens, Harmonizome dataset LINCS L1000 CMAP CRISPR Knockout Consensus Signatures

sirtuin 5. This gene encodes a member of the sirtuin family of proteins, homologs to the yeast Sir2 protein. Members of the sirtuin family are characterized by a sirtuin core domain and grouped into four classes. The functions of human sirtuins have not yet been determined; however, yeast sirtuin proteins are known to regulate epigenetic gene silencing and suppress recombination of rDNA. Studies suggest that the human sirtuins may function as intracellular regulatory proteins with mono-ADP-ribosyltransferase activity. The protein encoded by this gene is included in class III of the sirtuin family. Alternative splicing of this gene results in multiple transcript variants. [provided by RefSeq, Jul 2010] (NCBI Entrez Gene Database, 23408)

Link: https://ncbi.nlm.nih.gov/gene/23408
Set type: gene perturbation
Association: gene-gene associations by differential expression of gene A following perturbation of gene B
Measurement: gene expression by L1000 assay

Increased expression (250):
MX1, IFI27, IFIT1, TNFSF10, MGP, CXCL8, IFI16, ASS1, MXRA5, HSPA1A, MGLL, G0S2, ADGRG2, CNOT4, IFI44L, SLPI, LY6E, AQP3, CAV1, PLAAT3, H2AC6, PDZD2, FABP4, FNDC3B, PCSK5,
DUSP5, MMP1, IFIT3, ANXA1, BST2, FABP5, FN1, RGS5, H2BC5, CSRP2, LAMB3, KRT17, CXCL1, BHLHE41, MAFB, COL15A1, PLTP, CD93, PFKFB3, LGALS3BP, SYNM, OAS3, HOXC6, HSPB8, CRK,
OAS2, PTCH1, CHEK2, CARMIL1, RBMS1, SERPING1, CHRDL1, C1S, TNFAIP6, SPRR3, STAT6, RSAD2, MFAP4, S100A11, CXCL14, TPBG, IFI44, SFRP1, SOBP, KRT19, GPRC5A, TRIM22, LAMA2, PRNP, EMP1,
CFD, HEATR1, LHFPL6, OAS1, XAF1, MMP10, ASAP1, ISG15, CFB, ISLR, GPM6B, OLFML2A, MTUS1, MX2, FGFR1, C3, SASH1, PCDH17, ANO1, TAC1, LAMB1, PLPP3, IFITM1, LAMC2, RND3,
VWF, ACKR3, KRT7, AKAP12, GNAS, RUNX3, STC2, PLIN2, IGF2BP3, TMEM100, HLA-DRA, THBS4, IL6, IFI6, SPON2, SPARCL1, A2M, PLEKHA5, CYP26B1, ADCY9, PLK2, ITGA6, RIGI, CES1, SLC30A1,
RBM34, PROM1, ZNF423, AKR1C2, REEP1, CTSL, EPB41L3, TGM2, ZC3HAV1, CXCR4, CH25H, C1R, HERC6, INSR, PIP, CRABP2, EIF6, PIK3C2B, NEFH, ABCA8, TCN1, ATP6V1C1, MMD, COL3A1, SCPEP1,
GRK5, CX3CL1, ADIRF, CDKN1A, ZMAT3, IGFBP6, LAMA3, SNAPC1, SPATA20, GSTK1, EMC2, INHBB, RSRC2, FLT1, DOCK9, COL1A1, CXCL6, RBPMS, SCGB2A2, KRT14, LAMP3, ARMCX3, MSN, ZFC3H1, UBE2H,
VCL, DSG3, CAV2, NCOR2, RREB1, ST6GAL1, EIF5B, KRT13, NFKBIA, PTHLH, BRD4, CYP4B1, ALDH1A3, SPRY4, LAMA4, JAK1, NOLC1, KMT5B, IL1B, CD14, NID1, SAMD9, PTEN, LUM, EGFL6,
JAM3, SLC35G2, STARD13, ARHGEF3, RGCC, SEC62, FRZB, OLFM1, TRIM29, VPS28, PPL, SAT1, IRF7, GBP2, THSD7A, FXR1, KIAA0040, GABRE, ZBTB35, RUNX1T1, LMO2, CMAS, TFPI2, ITIH5, IGF2R,
HERC5, CD163, NTRK2, LIMCH1, KLF5, DDR2, LRRFIP1, RCBTB2, TP63, KCNK1, FSTL1, NDNF, ECPAS, IGFBP4, RELB, TACSTD2, VEGFD, GOLGA8H, ADAM10, LTBP2, OPHN1, GPNMB, TNFAIP2, SLCO3A1, DUSP7

Decreased expression (249):
GAPDH, HBD, MAMLD1, ARG1, SNCA, RPS5, PCP4, CXCL9, EREG, TMEM14B, LGALS2, SLC37A4, TYRP1, DCXR, CST7, PPP3CB, ATP8A1, CST3, MAP7, HAL, CCL19, LORICRIN, PRG2, IDH2, CCNA2,
TARP, ADAMDEC1, DCT, NUSAP1, FABP7, MS4A1, HACD1, HPGD, AHSG, CD2, CALML5, UQCRC1, SUCLG1, TIMM22, APOA2, HMGB3, BIRC5, PCSK1N, SF3B5, DCK, KCNE4, COMMD8, ECI2, SLC27A2, H2AX,
PMEL, H1-0, CD69, LYZ, GNAO1, SELL, BCL2A1, THBS1, ALAS2, RAD23B, TMEM38B, RNASE2, GZMK, COX7A2L, HBB, PSRC1, PAH, DSC1, KRT2, FABP1, NQO1, ENO1, RPIA, MICAL2, FXYD2,
DEFA4, NMU, POLB, GSTT1, FCN1, FCER1A, MAD2L1, SLC15A2, RPL29, EPHB2, SEC13, GALNT1, CCR7, KYAT3, GLRX5, PLN, SPTSSA, DHCR7, PHTF2, LSM2, MRPS16, CLEC10A, ITIH2, ATP5F1C, MPO,
FOS, AHSP, AMBP, FST, PHB2, GCA, TCEAL1, GLS, CHKB, GINS2, ADI1, GSTO1, COQ8A, NKG7, AOC1, MAL, SLC25A11, SEC23A, CEACAM8, LGR4, CLCA1, MS4A3, BCL11A, LST1, PTTG1,
EAF2, TCL1A, GLB1L2, QPCT, ARHGAP22, APOBEC3B, SV2A, ADGRE1, GNG10, APOM, BANK1, GLUD1, IDE, KCNMA1, AURKB, STAP2, MGAM, ITGAE, RPL10A, MAPKAPK3, ASGR2, RAB32, HMBS, HLA-DOB, CD8A,
CD48, UGT2A3, SKIC8, GADD45G, LCE2B, NT5DC2, CCT4, IRX5, POLR2I, VDAC3, SLC17A3, TFF3, COPS4, INSIG1, NPY, GINS1, GZMB, COPE, ASB13, AARS1, ELANE, MYB, TFEC, FOXG1, CRLF1,
SLC44A4, POLE2, TSPOAP1, CCNI, MRPL23, CD27, CWH43, HMGB2, RUBCNL, CXCL12, PPM1B, DSG1, DNASE1L3, IDO1, POLE3, PSMB3, SRP9, TSPYL4, UQCRFS1, ACSM3, ITK, H1-10, FAM162A, MARCKSL1, LRRC15,
KRT10, CSTA, AP2S1, CCNB1IP1, TYR, IGFBP1, PRTN3, CFP, BTBD1, EMX2, TMEM106C, SERPINA7, DCTD, SNRNP25, APOA1, SIVA1, PDLIM2, APOC1, SPINK4, PSPH, ORC4, EIF3L, IL18, ATP5PF, CLIC3,
CCL21, SLC47A1, CCNB2, ACAT2, GFAP, G3BP1, PPP2R1A, IMPA2, POMZP3, MCM6, RER1, H2AZ1, ALCAM, SERPIND1, HOPX, TRMT2B, NDUFA7, CYBRD1, TMEM158, WT1, IDI1, RPL36, EIF4E2, ZNF274
